Organism: Homo sapiens
Source: Enrichr library LINCS L1000 Chem Pert Consensus Sigs
Set type: genes differentially expressed after treatment with a drug or compound
Resource: https://maayanlab.cloud/sigcom-lincs/#/Download

Up-regulated or higher (247):
KRT6A, VCAN, NKX3-1, PBX3, LPCAT1, NPEPPS, MSMB, GAS2, ABHD2, DHRS2, GUCY1B1, R3HDM4, PDPN, TGFBR3, LRRC15, ATP2A3, PIP4K2B, ZIC1, HLA-DPA1, PLEKHJ1, CELF2, TFPI, ABCC4, ISCU, MMP3,
LBH, LSP1, CALML3, SETBP1, GLS, FASN, IKZF1, LZTFL1, EVC, TREM2, SDCBP, JUP, PTPRN2, MAFB, RSRC1, NOP16, AKR1C1, CUX2, GUCY1A1, DIO1, SAC3D1, FAP, PDZD2, THBS4, ACTR1A,
NQO2, NSMAF, RHOB, TGFBR2, KLK11, CSTB, TRAPPC3, HMGCS1, IL2RG, CHCHD7, MICAL2, SORL1, AMACR, PLXNC1, IFRD2, ERG28, RBM8A, KLF7, SPRR1A, AHNAK2, FGFBP1, CYP51A1, PRKX, GRP, RHOBTB1,
SLC12A2, HSPA1A, B4GALT6, SLC4A4, SNX7, CD93, BICD2, XPO7, MSRB1, ALDH1A3, NPIPA1, ATP11B, SERPINF1, NR1H2, CD37, ATP6V1B2, CRYBG3, SPRR2B, TPO, FADS1, ACACA, GPX2, CCN4, RNF144A, NXN,
COL5A2, SLC25A1, NBL1, PTPRD, SPARC, ANXA3, RRS1, HMGCR, NEFH, CDK14, SRPX2, DPYD, LPXN, COMP, C1QTNF3, KCNJ15, HSD17B1, NSDHL, TNFRSF21, PRL, TARP, HSPA8, CSF1R, RCBTB2, ROBO1,
KLK10, PLAG1, CCDC86, FHOD3, KRAS, SPOCK1, FADS2, NFIC, CX3CR1, PRR5, PPM1A, FBXW2, TENM1, TXNDC9, ZNF217, PLXNA1, BMP7, SPON2, RIN3, ZBED1, AKR1C2, EIF4G1, KIAA0753, STEAP1, FDPS,
FKBP5, SH3TC1, TUBB2A, PAK1, INSIG1, CETN2, HLA-DPB1, ALDH5A1, ITGB5, SQLE, SLC2A6, IRF4, MSMO1, COL15A1, SC5D, GPR87, RUNX3, ATP6V1G1, IL16, CLIC4, CALB1, SELENOP, FCGBP, WWC3, CTSZ,
BCAM, SLC7A8, ACKR3, FDFT1, AK4, GOLPH3, ACAT2, STAB1, ALDH2, FABP5, DAPK1, OLFML2B, LSS, KPNB1, BSPRY, UBE2E3, SPINT2, F5, STK10, TWIST1, AKAP13, TMBIM6, NOS3, SLIT2, SCUBE2,
MICALL1, AEBP1, KLK13, IDI1, LPIN1, ATXN7L3B, TUBB4B, TGFBI, RDH11, LGALS8, CTDSP1, DZIP1, ITGB4, SULF1, PANK3, S100A2, DHCR7, CPPED1, CA9, MFNG, RAB32, SCD, RFNG, ABCC6, PGAM1,
MFAP4, BTK, CEMIP, DHCR24, INHBA, IL7R, SYNC, BPIFA1, ALCAM, CD99, CDKN1B, BPHL, CORO1A, ACSL3, ABAT, HCLS1, BRD4, SORD, CCND2, TSPAN6, CALCA, SPON1

Down-regulated or lower (249):
ABCA8, ACSL5, ADAM19, ADAMDEC1, ADH1B, ADH5, ADIRF, ADM, ALDH1A1, AMIGO2, AMOTL2, ASAP2, ASNS, ATF3, AXL, AZU1, BEX1, BST2, BTBD3, BTG1, BTN3A2, C3, C4BPA, CA12, CA2,
CALR, CCL8, CCNB1IP1, CD22, CD83, CDC20, CDC42EP3, CDK1, CDKN1C, CDKN2C, CENPU, CFI, CHAC1, CHI3L1, CHMP2A, CHMP4A, CHN1, CHST15, CLDN4, CLU, COG2, COL3A1, CPB1, CPM, CPS1,
CRP, CTSG, CYB5R2, DEFA4, DERA, DKK1, DLC1, DMBT1, DNAJA3, DNAJC12, ECM1, EDN3, EFHC1, EFHD1, EFNB2, EGR3, EHF, EIF2S2, ELANE, ELF5, EMX2, EPS8, ESR1, FBXO21, FGF9,
FGFR2, FOSB, FRZB, GABRP, GAD1, GADD45B, GALC, GBP1, GCG, GNAS, GPM6A, GPRC5B, GRAMD2B, GRB14, GRIA2, GSDMB, GSTM3, HBB, HBD, HDDC2, HEY2, HLA-B, HOPX, HOXB7, HPSE,
HSD17B2, HTATIP2, ID1, IFI44L, IFITM3, IGFBP2, IGFBP5, ILK, IMPDH2, IPO13, IVNS1ABP, JAG1, KLF4, KLF5, KMO, KRT17, KRT19, KRT5, KRT7, L1CAM, LDHB, LGALS3, LMO2, LMOD1, LRRC17,
LUM, MAGEA3, MAGEA6, MAGEB2, MALL, MAOB, MECOM, METTL5, MFGE8, MGP, MICAL1, MMP7, MS4A3, MS4A4A, MSLN, MSX1, MT1E, MT1F, MT1G, MT1H, MT1HL1, MT1M, MT1X, MT2A, MYBL1,
NDRG2, NEDD9, NES, NMU, NPY1R, NR1H3, NR4A2, NT5DC2, NT5E, NTRK2, OLFM4, OLIG2, OMG, P2RY14, PAPSS1, PBX1, PCK1, PDGFRA, PFKFB3, PIH1D1, PLA2G2D, PLAAT1, PLAAT3, PLAT, PLCB1,
PMP22, PODXL, PPOX, PPP1R3C, PRAME, PRKAR2B, PRSS3, PSAT1, PSMB8, PSMB9, PTGDS, PTK2, PTP4A1, PTTG1, RAB25, RAPGEF5, RARRES1, RCAN1, RGS13, RGS2, RGS4, RHOBTB3, RNASE1, RNASE2, RTCA,
S100A8, SALL1, SCGB2A1, SCPEP1, SDC4, SEC11A, SEC63, SERPINA5, SFRP1, SFTPD, SIDT2, SIK1, SLC26A2, SLC26A3, SLC27A6, SLC39A8, SLC75A1, SLC7A5, SLPI, SNRPB, SOCS3, SOX10, SYT1, SYT17, TACSTD2,
TCIM, TES, TFAP2C, TLR3, TLR4, TMEM158, TMEM45A, TPBG, TPD52L1, TPST2, TRAF5, TRIB2, TSC22D1, TSPAN12, TSPAN13, TSPAN7, TTK, VLDLR, VNN1, VTCN1, WEE1, WFDC2, YME1L1, ZNF365

Gene list: GANT-61
